Organism: Homo sapiens
Source: Enrichr library LINCS L1000 Chem Pert
Set type: genes differentially expressed after treatment with a drug or compound
Resource: https://clue.io/

Up-regulated or higher (15):
ADRA1A, CNDP2, COMT, CTRB2, DBH, DSG2, EXT1, HESX1, HIC2, ITGB2, KCNK7, MLEC, NR0B1, NSUN5, RPL39L

Down-regulated or lower (42):
- FOXG1 (forkhead box G1)
- ASF1A (anti-silencing function 1A histone chaperone)
- APBB2 (amyloid beta precursor protein binding family B member 2)
- GHR (growth hormone receptor)
- CD69 (CD69 molecule)
- STIMATE (STIM activating enhancer)
- AP3D1 (adaptor related protein complex 3 subunit delta 1)
- APC2 (APC regulator of Wnt signaling pathway 2)
- FLJ42627 (uncharacterized LOC645644)
- BAD (BCL2 associated agonist of cell death)
- FBXL12 (F-box and leucine rich repeat protein 12)
- IFNA2 (interferon alpha 2)
- STXBP2 (syntaxin binding protein 2)
- BCR (BCR activator of RhoGEF and GTPase)
- PRKACA (protein kinase cAMP-activated catalytic subunit alpha)
- NRIP1 (nuclear receptor interacting protein 1)
- MAPK9 (mitogen-activated protein kinase 9)
- GNAT1 (G protein subunit alpha transducin 1)
- RETREG2 (reticulophagy regulator family member 2)
- PECR (peroxisomal trans-2-enoyl-CoA reductase)
- NHLRC2 (NHL repeat containing 2)
- ADCY2 (adenylate cyclase 2)
- HSD17B11 (hydroxysteroid 17-beta dehydrogenase 11)
- ADH5 (alcohol dehydrogenase 5 (class III), chi polypeptide)
- CDH6 (cadherin 6)
- ASMT (acetylserotonin O-methyltransferase)
- ASRGL1 (asparaginase and isoaspartyl peptidase 1)
- ESRRA (estrogen related receptor alpha)
- APMAP (adipocyte plasma membrane associated protein)
- ANK3 (ankyrin 3)
- DAXX (death domain associated protein)
- TIMM17B (translocase of inner mitochondrial membrane 17B)
- RBM15B (RNA binding motif protein 15B)
- CCDC25 (coiled-coil domain containing 25)
- H3C11 (H3 clustered histone 11)
- CDC14B (cell division cycle 14B)
- URI1 (URI1 prefoldin like chaperone)
- STAT5B (signal transducer and activator of transcription 5B)
- CLCNKB (chloride voltage-gated channel Kb)
- SLC5A6 (solute carrier family 5 member 6)
- RRP8 (ribosomal RNA processing 8)
- RAB11B (RAB11B, member RAS oncogene family)

Gene set: CPC015 ASC 24H-wortmannin-10.0
